epiandrosterone-2444
Homo sapiens, Harmonizome dataset CMAP Signatures of Differentially Expressed Genes for Small Molecules

Set type: small molecule perturbation
Association: gene-small molecule associations by differential expression of gene following small molecule perturbation
Measurement: gene expression by microarray

Increased expression (100):
AFG2B ALG12 ANKMY1 AP4E1 AR ATP13A2 ATP6V1G2 AURKA BAIAP2 BCL2L1 BGN C19orf73 CALD1 CASP2 CD84 CDC14B CFP CHN2 CLIC5 ELL ENTPD7 EPN1 EPS8L1 ERBB2 ERC2-IT1
ERN1 ETAA1 FKRP FLJ21369 FOXC1 FOXO4 FZR1 GAD2 GADD45GIP1 GLYAT GNG4 GPM6A GPRIN2 GTF2A1 H2AX HAB1 HOXA1 HUWE1 IDS IGFBP4 INSL4 ITGA2B KCNG1 KCNH6 KCNJ14
KCNK12 KIF1A KYNU L3MBTL1 LTB4R MARCKS MBNL3 MET MFAP3L MMP19 MORN1 MTARC1 MTHFR NCLN NEK11 NOX1 NXPE3 PBXIP1 PDK2 PGAM2 PLCD1 PPP2R5B PTGER3 RGS5 RNF19B
ROBO4 RORA RPL13P5 RUNX1 SAMD4A SCLY SFTPB SH3BP1 SH3TC1 SMTN SNRNP200 SORBS3 SOX12 SSTR4 ST6GALNAC2 SVEP1 SYCP2 TK2 TNFRSF17 TRIM62 WNT2B WSCD1 ZNF446 ZNF646 ZSWIM1

Decreased expression (98):
- BHLHE41 (basic helix-loop-helix family member e41)
- HIVEP3 (HIVEP zinc finger 3)
- SYNJ2BP (synaptojanin 2 binding protein)
- QTRT1 (queuine tRNA-ribosyltransferase catalytic subunit 1)
- TRAPPC14 (trafficking protein particle complex subunit 14)
- LINS1 (lines homolog 1)
- TNFSF13 (TNF superfamily member 13)
- SALL2 (spalt like transcription factor 2)
- POTEKP (POTE ankyrin domain family member K, pseudogene)
- STEEP1 (STING1 ER exit protein 1)
- RAB3A (RAB3A, member RAS oncogene family)
- ZNF493 (zinc finger protein 493)
- HYMAI (hydatidiform mole associated and imprinted)
- PDZD7 (PDZ domain containing 7)
- CCDC71 (coiled-coil domain containing 71)
- STEAP3 (STEAP3 metalloreductase)
- TRDMT1 (tRNA aspartic acid methyltransferase 1)
- CDK3 (cyclin dependent kinase 3)
- ZNF354A (zinc finger protein 354A)
- ZNF816 (zinc finger protein 816)
- DNAJC1 (DnaJ heat shock protein family (Hsp40) member C1)
- EEIG1 (estrogen-induced osteoclastogenesis regulator 1)
- BNC2 (basonuclin zinc finger protein 2)
- RAB3IL1 (RAB3A interacting protein like 1)
- HCFC2 (host cell factor C2)
- EFNA3 (ephrin A3)
- UNC119 (unc-119 lipid binding chaperone)
- KLRG1 (killer cell lectin like receptor G1)
- ADGRE1 (adhesion G protein-coupled receptor E1)
- R3HCC1L (R3H domain and coiled-coil containing 1 like)
- DKK2 (dickkopf Wnt signaling pathway inhibitor 2)
- DNAAF2 (dynein axonemal assembly factor 2)
- MYBBP1A (MYB binding protein 1a)
- GJA8 (gap junction protein alpha 8)
- NXPH4 (neurexophilin 4)
- FGL1 (fibrinogen like 1)
- LIMD2 (LIM domain containing 2)
- TLR4 (toll like receptor 4)
- SPACA9 (sperm acrosome associated 9)
- PGGHG (protein-glucosylgalactosylhydroxylysine glucosidase)
- STX17 (syntaxin 17)
- IL3RA (interleukin 3 receptor subunit alpha)
- NTSR1 (neurotensin receptor 1)
- LY6E (lymphocyte antigen 6 family member E)
- STX11 (syntaxin 11)
- PDGFD (platelet derived growth factor D)
- FKBP9 (FKBP prolyl isomerase 9)
- DGKG (diacylglycerol kinase gamma)
- MBTPS2 (membrane bound transcription factor peptidase, site 2)
- IREB2 (iron responsive element binding protein 2)
- QPCTL (glutaminyl-peptide cyclotransferase like)
- LPAR6 (lysophosphatidic acid receptor 6)
- BTBD18 (BTB domain containing 18)
- THBS4 (thrombospondin 4)
- ZDHHC14 (zDHHC palmitoyltransferase 14)
- ADGRA3 (adhesion G protein-coupled receptor A3)
- PRSS53 (serine protease 53)
- EML4 (EMAP like 4)
- NUBP2 (NUBP iron-sulfur cluster assembly factor 2, cytosolic)
- BPNT2 (3'(2'), 5'-bisphosphate nucleotidase 2)
- SETD1A (SET domain containing 1A, histone lysine methyltransferase)
- MYBPH (myosin binding protein H)
- ERO1B (endoplasmic reticulum oxidoreductase 1 beta)
- IFI6 (interferon alpha inducible protein 6)
- PADI1 (peptidyl arginine deiminase 1)
- CD79A (CD79a molecule)
- ACO1 (aconitase 1)
- MDM4 (MDM4 regulator of p53)
- SLC25A23 (solute carrier family 25 member 23)
- ZNF137P (zinc finger protein 137, pseudogene)
- AEN (apoptosis enhancing nuclease)
- KLHL36 (kelch like family member 36)
- HDAC9 (histone deacetylase 9)
- POLL (DNA polymerase lambda)
- PDGFRL (platelet derived growth factor receptor like)
- NUS1P3 (NUS1 pseudogene 3)
- EMID1 (EMI domain containing 1)
- FJX1 (four-jointed box kinase 1)
- ATP7B (ATPase copper transporting beta)
- ZNF250 (zinc finger protein 250)
- COL9A2 (collagen type IX alpha 2 chain)
- TIMP2 (TIMP metallopeptidase inhibitor 2)
- SBNO2 (strawberry notch homolog 2)
- CIDEC (cell death inducing DFFA like effector c)
- WNT16 (Wnt family member 16)
- PECR (peroxisomal trans-2-enoyl-CoA reductase)
- HAUS6 (HAUS augmin like complex subunit 6)
- PACC1 (proton activated chloride channel 1)
- NCS1 (neuronal calcium sensor 1)
- THBS3 (thrombospondin 3)
- ZNF428 (zinc finger protein 428)
- ZNF141 (zinc finger protein 141)
- DPY19L2P2 (DPY19L2 pseudogene 2)
- CD300C (CD300c molecule)
- ZNF345 (zinc finger protein 345)
- VEGFC (vascular endothelial growth factor C)
- ADAM15 (ADAM metallopeptidase domain 15)
- GTF2I (general transcription factor IIi)
